Organism: Homo sapiens
Source: Enrichr library LINCS L1000 Chem Pert
Set type: genes differentially expressed after treatment with a drug or compound
Resource: https://clue.io/

Up-regulated or higher (36):
ADCK2, AOX1, ARHGAP35, ASAP3, ATG3, ATP2B1, AURKA, B4GALT7, CACNB1, CD164, CDC14A, CDC14B, CMPK1, COPS8, CPNE3, CPNE6, CPOX, CTNNAL1, DNAJC6, EBLN2, EN1, ENPP1, HES1, HUNK, IGHM,
ITFG1, KCNA10, KCNA2, KCNJ12, KLHL26, LDLRAP1, LMX1B, PPIG, PTGDR, RNMT, STMN1

Down-regulated or lower (25):
AASS ABCC6 AKR1C1 ALPK1 ANKRD12 ATP4B CCDC144A CCND2 CD81 CEP170 CLN3 CYP4A11 DEFB1 DENND4B DHDDS EP300 GNPDA1 IREB2 ITGA2 NFKBIA PTK2B TEX41 TMED10 ZNF821 ZNF862

Set: CPC007 HT29 24H-ncgc00012508-02-10.0
